CPC014 VCAP 6H-trichostatin a-10.0
Homo sapiens, Enrichr library LINCS L1000 Chem Pert

Set type: genes differentially expressed after treatment with a drug or compound
Resource: https://clue.io/

Up-regulated or higher (90):
- ACRV1 (acrosomal vesicle protein 1)
- ADH5 (alcohol dehydrogenase 5 (class III), chi polypeptide)
- AKAP9 (A-kinase anchoring protein 9)
- AKR1C2 (aldo-keto reductase family 1 member C2)
- ALAS1 (5'-aminolevulinate synthase 1)
- AMDHD2 (amidohydrolase domain containing 2)
- ANKRA2 (ankyrin repeat family A member 2)
- APMAP (adipocyte plasma membrane associated protein)
- APOE (apolipoprotein E)
- ARL4C (ARF like GTPase 4C)
- AURKA (aurora kinase A)
- AVP (arginine vasopressin)
- BEST2 (bestrophin 2)
- C10orf95 (chromosome 10 open reading frame 95)
- C11orf71 (chromosome 11 open reading frame 71)
- C1QA (complement C1q A chain)
- C1QB (complement C1q B chain)
- C6orf120 (chromosome 6 open reading frame 120)
- C6orf62 (chromosome 6 open reading frame 62)
- CA5BP1 (carbonic anhydrase 5B pseudogene 1)
- CACNA1D (calcium voltage-gated channel subunit alpha1 D)
- CACNG5 (calcium voltage-gated channel auxiliary subunit gamma 5)
- CAPN10 (calpain 10)
- CCDC144A (coiled-coil domain containing 144A)
- CCDC59 (coiled-coil domain containing 59)
- CCKBR (cholecystokinin B receptor)
- CCNA1 (cyclin A1)
- CCND2 (cyclin D2)
- CCT8 (chaperonin containing TCP1 subunit 8)
- CD44 (CD44 molecule (IN blood group))
- CD8B (CD8 subunit beta)
- CDO1 (cysteine dioxygenase type 1)
- CEP85 (centrosomal protein 85)
- CHMP6 (charged multivesicular body protein 6)
- CLASP2 (cytoplasmic linker associated protein 2)
- CLEC16A (C-type lectin domain containing 16A)
- COL1A1 (collagen type I alpha 1 chain)
- COPS7B (COP9 signalosome subunit 7B)
- COPS8 (COP9 signalosome subunit 8)
- CPNE6 (copine 6)
- DCLK1 (doublecortin like kinase 1)
- DHRS12 (dehydrogenase/reductase 12)
- DICER1 (dicer 1, ribonuclease III)
- DSTNP2 (DSTN pseudogene 2)
- DUSP1 (dual specificity phosphatase 1)
- EIF2B3 (eukaryotic translation initiation factor 2B subunit gamma)
- ELP4 (elongator acetyltransferase complex subunit 4)
- EN1 (engrailed homeobox 1)
- EPB41L1 (erythrocyte membrane protein band 4.1 like 1)
- EPHA3 (EPH receptor A3)
- EPS8L1 (EPS8 signaling adaptor L1)
- ERBB3 (erb-b2 receptor tyrosine kinase 3)
- FKBP3 (FKBP prolyl isomerase 3)
- FOXC2 (forkhead box C2)
- FRS2 (fibroblast growth factor receptor substrate 2)
- GADD45A (growth arrest and DNA damage inducible alpha)
- GHR (growth hormone receptor)
- GNAI3 (G protein subunit alpha i3)
- GOLGA1 (golgin A1)
- GOLGB1 (golgin B1)
- H3C11 (H3 clustered histone 11)
- HSPH1 (heat shock protein family H (Hsp110) member 1)
- ISOC1 (isochorismatase domain containing 1)
- KAT7 (lysine acetyltransferase 7)
- KHDRBS3 (KH RNA binding domain containing, signal transduction associated 3)
- KIR3DL1 (killer cell immunoglobulin like receptor, three Ig domains and long cytoplasmic tail 1)
- LAMA1 (laminin subunit alpha 1)
- LAP3 (leucine aminopeptidase 3)
- LILRA6 (leukocyte immunoglobulin like receptor A6)
- MAGEB2 (MAGE family member B2)
- MAP3K4 (mitogen-activated protein kinase kinase kinase 4)
- MELK (maternal embryonic leucine zipper kinase)
- MTERF3 (mitochondrial transcription termination factor 3)
- NOTCH1 (notch receptor 1)
- NPM1 (nucleophosmin 1)
- NUP188 (nucleoporin 188)
- PAGR1 (PAXIP1 associated glutamate rich protein 1)
- PLS1 (plastin 1)
- PRCP (prolylcarboxypeptidase)
- PRY (PTPN13 like Y-linked)
- PTPRC (protein tyrosine phosphatase receptor type C)
- PTPRF (protein tyrosine phosphatase receptor type F)
- RIPOR1 (RHO family interacting cell polarization regulator 1)
- STUM (stum, mechanosensory transduction mediator homolog)
- TEDC2 (tubulin epsilon and delta complex 2)
- TJP1 (tight junction protein 1)
- UCP3 (uncoupling protein 3)
- WASHC3 (WASH complex subunit 3)
- ZNF586 (zinc finger protein 586)
- ZNF862 (zinc finger protein 862)

Down-regulated or lower (95):
- AASDHPPT (aminoadipate-semialdehyde dehydrogenase-phosphopantetheinyl transferase)
- ACSBG1 (acyl-CoA synthetase bubblegum family member 1)
- ACSL5 (acyl-CoA synthetase long chain family member 5)
- ADD3 (adducin 3)
- AKT1 (AKT serine/threonine kinase 1)
- ALDOA (aldolase, fructose-bisphosphate A)
- APOBEC3G (apolipoprotein B mRNA editing enzyme catalytic subunit 3G)
- ARAP2 (ArfGAP with RhoGAP domain, ankyrin repeat and PH domain 2)
- ARHGEF3 (Rho guanine nucleotide exchange factor 3)
- ARID4B (AT-rich interaction domain 4B)
- ARL3 (ARF like GTPase 3)
- ASGR1 (asialoglycoprotein receptor 1)
- ASPN (asporin)
- ATP2A3 (ATPase sarcoplasmic/endoplasmic reticulum Ca2+ transporting 3)
- ATP2C1 (ATPase secretory pathway Ca2+ transporting 1)
- ATP6V0C (ATPase H+ transporting V0 subunit c)
- B3GALT1 (beta-1,3-galactosyltransferase 1)
- C2CD2 (C2 calcium dependent domain containing 2)
- CABP5 (calcium binding protein 5)
- CADM4 (cell adhesion molecule 4)
- CAMK2B (calcium/calmodulin dependent protein kinase II beta)
- CASP3 (caspase 3)
- CD44 (CD44 molecule (IN blood group))
- CDV3 (CDV3 homolog)
- CHD3 (chromodomain helicase DNA binding protein 3)
- CHRNA4 (cholinergic receptor nicotinic alpha 4 subunit)
- COA1 (cytochrome c oxidase assembly factor 1)
- CR2 (complement C3d receptor 2)
- CROCC (ciliary rootlet coiled-coil, rootletin)
- CSPG5 (chondroitin sulfate proteoglycan 5)
- CTNND1 (catenin delta 1)
- CYP2A7P1 (cytochrome P450 family 2 subfamily A member 7 pseudogene 1)
- DAXX (death domain associated protein)
- DFFA (DNA fragmentation factor subunit alpha)
- DKK3 (dickkopf Wnt signaling pathway inhibitor 3)
- DMAC2L (distal membrane arm assembly component 2 like)
- DNAJC4 (DnaJ heat shock protein family (Hsp40) member C4)
- DSP (desmoplakin)
- EED (embryonic ectoderm development)
- EFCAB14 (EF-hand calcium binding domain 14)
- EIF1 (eukaryotic translation initiation factor 1)
- ELK4 (ETS transcription factor ELK4)
- EPHB1 (EPH receptor B1)
- ERG28 (ergosterol biosynthesis 28 homolog)
- FBXO11 (F-box protein 11)
- FKBP4 (FKBP prolyl isomerase 4)
- FLJ13224 (uncharacterized LOC79857)
- GGCX (gamma-glutamyl carboxylase)
- GPR161 (G protein-coupled receptor 161)
- GUCA2A (guanylate cyclase activator 2A)
- HILPDA (hypoxia inducible lipid droplet associated)
- HLA-DMA (major histocompatibility complex, class II, DM alpha)
- HNRNPH2 (heterogeneous nuclear ribonucleoprotein H2)
- HOMER3 (homer scaffold protein 3)
- HRC (histidine rich calcium binding protein)
- HRH3 (histamine receptor H3)
- HUS1 (HUS1 checkpoint clamp component)
- IFRD2 (interferon related developmental regulator 2)
- IL1A (interleukin 1 alpha)
- INF2 (inverted formin 2)
- JMJD6 (jumonji domain containing 6, arginine demethylase and lysine hydroxylase)
- KLF9 (KLF transcription factor 9)
- KNG1 (kininogen 1)
- LINC01565 (long independently transcribed non-coding RNA 1565)
- LYRM1 (LYR motif containing 1)
- MEAK7 (MTOR associated protein MEAK7)
- METRN (meteorin, glial cell differentiation regulator)
- MOG (myelin oligodendrocyte glycoprotein)
- MYO1F (myosin IF)
- NCK2 (NCK adaptor protein 2)
- NUP133 (nucleoporin 133)
- NUP93 (nucleoporin 93)
- OXCT1 (3-oxoacid CoA-transferase 1)
- P2RY13 (purinergic receptor P2Y13)
- PCM1 (pericentriolar material 1)
- PDE4DIP (phosphodiesterase 4D interacting protein)
- PLXNA1 (plexin A1)
- PMM2 (phosphomannomutase 2)
- PRDM5 (PR/SET domain 5)
- PRDX6 (peroxiredoxin 6)
- PTPRJ (protein tyrosine phosphatase receptor type J)
- RBM48 (RNA binding motif protein 48)
- REEP5 (receptor accessory protein 5)
- RFX5 (regulatory factor X5)
- SHB (SH2 domain containing adaptor protein B)
- SIKE1 (suppressor of IKBKE 1)
- SLC3A2 (solute carrier family 3 member 2)
- SLF2 (SMC5/6 complex localization factor 2)
- SMNDC1 (survival motor neuron domain containing 1)
- SPTAN1 (spectrin alpha, non-erythrocytic 1)
- TRAPPC6A (trafficking protein particle complex subunit 6A)
- TSPAN4 (tetraspanin 4)
- TUBB6 (tubulin beta 6 class V)
- UBE2L6 (ubiquitin conjugating enzyme E2 L6)
- VPS72 (vacuolar protein sorting 72 homolog)
